Silenced gene: FIZ1
Species: Homo sapiens
Database: CM4AI KOLF21J CRISPRi Gene Perturbation Atlas, Harmonizome

Up-regulated genes (236):
ABHD15, ACOT12, AJM1, AKNAD1, ALG6, ALOXE3, AMER3, AMIGO3, ANGPTL6, ANKRD2, ANKRD30A, ANKRD62, ARPC5L, B4GALT7, BAALC, C19orf73, C1QL3, C7orf57, CACNA1F, CACNA2D4, CARNS1, CC2D2B, CCDC62, CCR4, CD300A,
CD5, CD68, CD86, CDC42BPA, CFAP157, CFAP97D1, CFHR4, CFHR5, CHID1, CHN1, CHRNB4, CIMIP2B, CITED1, CLEC18C, CLEC2A, CLEC4A, CNIH4, COX7B2, CRHBP, CRYBB2, CSF3R, CSNK2A3, CTLA4, CTSO, CYP26C1,
CYP2D6, CYP4A22, CYSRT1, DBI, DDI1, DEFB131B, DENND2D, DLL4, DLX1, DNAI7, DNAJA2, DRC5, DRD3, DTHD1, EFCAB3, EIF4G2, EPHB3, ERBIN, ERICH6, FABP12, FAIM2, FAXDC2, FBXL22, FGF6, FMO2,
FOXC1, FOXP2, GBX1, GC, GFM1, GFRAL, GIMAP4, GK3, GMCL2, GOLGA6A, GPR26, GPRC5D, GRAPL, GSG1L2, GYPB, H2AC18, H2BC3, HACL2, HBZ, HLX, HMGB4, HMX2, HNF4A, HSBP1L1, IL18,
IL18R1, JAML, KCNA1, KCNA2, KCNJ15, KCNK3, KCNMB1, KCNV1, KDM5A, KLHL41, KLK5, KRT17, LCMT2, LMX1B, LOC107986837, LRRN4CL, LSP1, LVRN, LYL1, MAGEA2, MAGIX, MARCHF9, MINAR2, MRC1, MRLN,
MS4A12, MSANTD1, MSS51, MST1R, MTTP, MUC20, MUSTN1, MYADML2, MYO16, NDRG1, NEBL, NEUROD2, NLRP14, NOL3, NPAP1, NPC1L1, NPEPPS, NTSR2, OOSP1, OPRL1, OPTC, OR10A4, OR2AT4, OR4D2, OR52A5,
ORM1, OTUD6A, P3H1, PARPBP, PCDHB13, PLCXD2, PLEKHG7, POTEF, POTEI, POU2AF1, PPP1R3G, PRDM1, PRR4, PSME4, PTGDR, PTGS1, PTHLH, PTPRQ, R3HDML, RASGRF1, RBP5, RCC2, RGS22, RHCG, RP1,
RPEL1, SDC3, SELENOK, SEPTIN6, SH3TC1, SIX3, SLBP, SLC24A5, SLC2A2, SLC6A2, SLFN12L, SMCP, SMYD5, SNAI2, SNX13, SOAT2, SPAG8, SPDYC, SPSB1, SSTR1, STAC2, STKLD1, STOML3, SULT1A4, SULT2A1,
SV2C, TAS2R10, TAS2R19, TBC1D3L, TCEAL2, TEKT2, THAP4, THEM5, TIE1, TIMM8B, TLDC2, TLX2, TM4SF20, TMEM191B, TMEM45B, TNFAIP3, TRIM77, TSKS, TSPAN16, TSPAN32, TTLL8, TTR, UCP3, UGT1A4, UNC93A,
USP13, WEE2, WFDC3, WNT16, ZACN, ZC3H11C, ZFP42, ZFP82, ZNF559, ZNF700, ZNF726
